# MAP3K7 knockdown 96h HT29

Organism: Homo sapiens
Source: Enrichr library L1000 Kinase and GPCR Perturbations
Set type: genes differentially expressed after knockdown, knockout, mutation or overexpression of the named gene
Resource: https://clue.io/

Up-regulated or higher (300):
TAS2R4, PRDM14, SYP, CYP2B6, DNAJB9, CIB2, ARL3, RPS12, CCL25, MSL3, DRD3, HAPLN2, EFCC1, PKLR, GNAT1, C2, ING4, IL17A, GOLGA5, CPNE6, LOC100506469, B3GNT3, ADAMTSL4, VPS53, CHRNE,
CDK5R2, WNT6, ZNF3, PLAAT2, OTOF, FAM90A1, ONECUT2, DDX50, CARD14, TMPRSS5, EFNB3, SLC35A1, TMSB4Y, ADCYAP1, HOXC5, NFATC4, RPL3, TRD, MED8, RAB40AL, IFNA21, OR2C1, SLC24A2, GUK1, EPHA5,
DCLK2, CBX8, ACTL6B, DPYSL4, GPR4, SCN2B, SLC8A1, CANT1, SDHD, GUCY2D, TRHR, RPL19, MXD1, MTMR10, LOC100506571, ARPIN, YWHAH-AS1, OR1F2P, TNXB, AKAP5, SPINT3, ATP8B3, PSMB10, ZNF613, TADA3,
PCDHB8, IGLV6-57, SPDEF, CFL1, TRIM46, N4BP2L1, TBX10, KCNJ14, GNAO1, CDK5R1, FGF23, MASP1, TNFAIP3, DRD1, DHRS7, PIK3C3, HRK, INTS15, EEF1A1, DLK2, HOXA3, SNCG, EYA3, BAIAP2, ICE2,
HSPA12A, AVPR2, ZFR2, FGF6, PDZD7, PFKFB4, REM1, HSF4, RNF5, SPAG11A, PFDN6, IL25, FXYD7, HTR4, SAG, LPGAT1, KCNIP2, H3C7, FRMD1, ST8SIA3, OR7C1, LAMA1, VN1R1, CCZ1, H2AC4,
TM9SF2, DLGAP2, H3C12, SEMA4G, KCNA1, IL3, MGAT5, ASIC3, ISG20L2, ALOX12P2, TRPA1, SRPK2, STAP2, PLEKHG3, FFAR3, KCNQ2, RHEB, OR2B2, MKRN7P, LOC100294145, SNX6, APP, BOK, PBX2, PRSS16,
MYO3A, PHLDB1, SLC39A2, NRG2, DGKB, MEF2D, ATP6AP2, RAP1GAP, CMC4, SYT12, GRM4, WNT2B, LOC100287483, OR7A17, MRPS10, PPIL6, DAB1, BEST1, PCSK6, ACVR1B, WNT2, INKA2, SGCD, INE1, ALOXE3,
MRPS18A, NRL, IGSF9B, GNAI1, SSTR3, RPN1, RNF17, KCNK7, GDAP1L1, LOC79999, TERT, RPL32, ZSCAN9, DGCR5, RPL10, HCN4, ADGRF1, TAPT1, TIMP2, PLCH1, BUD31, TPT1, CROCC, MTHFD2, NTRK1,
GHITM, MUC5AC, TMSB10, SETDB1, OR2H1, LGI2, SIK2, IFNA4, KRT19P2, RPS6, GLRA1, TMEM161A, H2BC3, GLRX, APOL5, RPL17, RFX3, PPP2R2B, ZC3H7B, PACC1, GPR22, BMP3, ARHGAP26, QSER1, CYRIB,
GARRE1, ZNF335, MGAT3, B3GALT4, RPL27, LPCAT4, G6PC2, KCNAB1, FBXW10B, B9D1, PHYHIP, CORIN, RAB40A, HNF1A, OTOR, PPP4R4, SLC2A4, EMILIN2, AARS1, MUC3A, KLHL35, SYN3, PDE6G, RCE1, RPS3A,
MAGEC3, CACNG5, GRIN2A, TIMM22, ZSCAN12, RENBP, CLDN14, PART1, TP53AIP1, RCVRN, B3GALT1, H2BC14, GIPR, ESR2, PTPRN, SULT4A1, TBC1D29P, SIGLEC5, HOMER2, PAPPA2, TRAPPC6A, OBSCN, GUCA1A, CCDC177, SP4,
RPL9, TIAM1, C14ORF56, BAIAP2L2, CHRM5, TRIM2, GFOD1, SOX2, TBX5, RHO, RBP3, RAB11FIP2, ZBTB7A, MKNK1, CNTN2, PPP2R5C, RPS3, GEMIN8, CMA1, LMAN1L, MUC3B, PPEF1, NR3C1, SLC6A2, FUT6

Down-regulated or lower (300):
PSMD2, ICAM1, DHODH, SMPD1, NOSIP, ADAM5, FOXC2, FUBP1, MTNR1B, NFKB2, NR2F6, CLN6, XYLB, MSH6, AHNAK, XCR1, POLR2A, ARHGAP10, CYP2U1, PGAM1, JADE2, PGP, AKAP8L, ZNF407, LOC100131532,
RALA, MAP4, KNL1, ACAT2, PAFAH1B2, RNF121, CENPI, KRT35, CHAF1A, SDHB, PKNOX2, SLC19A1, KRTAP1-3, ARFIP2, NF2, PAF1, TMEM238L, ITSN2, NUP188, CER1, HGH1, GSPT1, CIITA, CENPN, UNC119B,
CCDC85C, SLC35F2, C22orf31, KRTAP2-4, WIZ, GAPDH, ANAPC1, CEP131, HLA-DRB4, CT62, NRF1, OGFOD2, CPSF6, MCM3AP-AS1, SLC66A3, CLOCK, PTPRJ, NCBP1, PDE6A, RBM19, OR3A2, CDC20, PBOV1, ELOA2, EXOG,
ASCL2, PCDHGA3, UBE2Z, ATXN3, NACA2, PARD6B, MRPS34, LOC644450, FOXD3, SURF2, KIDINS220, STAM2, ZNF492, ZFTRAF1, KPNB1, KIF2C, PCBD1, DVL3, INTS3, ARIH2, UBOX5, POLA2, ZNF355P, PHTF1, SOX30,
WNT3, CHRNA6, BRCA2, SCMH1, KLHL22, LOC100507164, PSMD1, TRAPPC3, PKD2L2, ERCC6L, LDHAL6B, APC2, SMIM14, NCLN, MTMR3, BMP8B, DDX28, GTPBP1, CYLC1, RPLP0, POLR3K, BTC, ELL2, TATDN2, DONSON,
FOXD2, GIGYF2, HMOX2, PHF3, ECPAS, BRCA1, LGALS14, ADCYAP1R1, SLC6A6, NAA80, MATN1, TMEM109, TRMT44, GPR45, GTSE1, LRRC75B, MTSS2, TEX261, ABCB11, SPDL1, TBC1D17, DCAF1, MAU2, COA1, CEP43,
ZNF174, ZHX3, LDLR, LRRC42, RANBP3, AMBN, ARHGEF26, NSUN7, MPL, CDC14A, C5AR2, AMELY, POP1, CAMK4, APAF1, PDK3, DVL1, ANKLE2, WSCD2, PEX14, RUNX2, NFKBIB, ATF7, NUP62, SPTLC3,
PIWIL2, FAM76A, KCNC2, KIF22, UBE4B, BMP4, RASGRF1, ADGB, MIA2, NUP93, RPS13, PAK2, SLC25A30, MCF2L2, SORBS3, RRP8, MYC, ASMT, MRPS2, RRN3P1, RHOT2, NPAT, FAM66D, MBOAT7, UBIAD1,
ZW10, DHX38, PRO2964, JPT2, YIPF2, ERO1A, LMTK2, LCAT, PLEKHH3, THOC5, RREB1, PIK3R4, OSGIN2, EPM2A, OXSR1, ZNF234, EVC, NCAPG, INPPL1, UNKL, EXOSC2, TEX13A, PRMT2, AKAP4, PCDHGB6,
GAS2L1, HUWE1, GAN, WDR59, SPO11, GNG13, PDCD2, ATP6V0C, PXN, FDPS, BCL2L10, GLE1, PHLPP2, PPP1R37, CCT8, RARS2, USP9X, NOTCH2, TMCO1, MIIP, KIAA0087, FANCA, NFKBIA, PSMB1, CNOT9,
LOC399491, SMYD5, DNASE2B, MCM3, DGKE, CIZ1, PINK1, PLK1, FBXL8, GRWD1, PWP1, MTOR, MASP2, TSR3, HPR, PIGB, UBC, CAPN10, PRDM13, N4BP2L2-IT2, DDX19A, PYGO1, TELO2, MED12, RPL30,
ART4, WDR77, NTSR2, TAF6L, H2BC11, EGFR, NCR1, ZCCHC4, ATAD3A, GPR107, TIMELESS, ELK4, GPD2, PTPN1, ADCY10, HTT, HPSE2, RBBP9, BUB1, CDC25C, LPAL2, OR1G1, FXN, GET1, GATA2
